CPC020 MCF7 6H-mefloquine-10.0
Homo sapiens, Enrichr library LINCS L1000 Chem Pert

Set type: genes differentially expressed after treatment with a drug or compound
Resource: https://clue.io/

Up-regulated or higher (53):
ERG28, PRB1, INVS, NFIB, ZSCAN18, CLTA, CLEC4A, ERAP1, NAXD, CDC20, MIA2, CDKN2A, CACNA1D, CHD3, CGGBP1, IFT81, ADH5, PUM2, CIZ1, PSMC6, ZXDB, AGRN, COL8A1, DICER1, KBTBD11,
ZSCAN5A, ZWINT, INPP4A, ANXA2P1, ZSCAN2, CACYBP, ANXA11, EP400, ZWILCH, ZSWIM1, DENR, C2orf68, RNF34, ANAPC5, RITA1, C5, PTK2B, ZXDC, CRKL, ANXA2P2, CXCL11, CHD8, NOTCH1, IL1R1, HSPH1,
CLCN7, TRPV6, XPO7

Down-regulated or lower (14):
- ARHGAP35 (Rho GTPase activating protein 35)
- BTBD3 (BTB domain containing 3)
- CACNG2 (calcium voltage-gated channel auxiliary subunit gamma 2)
- CALU (calumenin)
- CCDC81 (coiled-coil domain containing 81)
- CLEC16A (C-type lectin domain containing 16A)
- CMAS (cytidine monophosphate N-acetylneuraminic acid synthetase)
- ERVMER34-1 (endogenous retrovirus group MER34 member 1, envelope)
- FUT1 (fucosyltransferase 1 (H blood group))
- HOXB8 (homeobox B8)
- IL17RB (interleukin 17 receptor B)
- NR3C1 (nuclear receptor subfamily 3 group C member 1)
- TBC1D1 (TBC1 domain family member 1)
- TBC1D9 (TBC1 domain family member 9)
